# BC-25-VR48_0.01uM

Organism: Homo sapiens
Source: Harmonizome dataset NIBR DRUG-seq U2OS MoA Box Gene Expression Profiles
Set type: drug perturbation
Association: gene-drug perturbation associations by differential expression of gene following drug perturbation
Measurement: gene expression by RNA-seq

Dose=0.01uM, N-[(2R,6R)-2,6-dimethylpiperidin-4-yl]-4-(7-fluoro-1H-indol-3-yl)pyrimidin-2-amine, IKBKB inhibitor targeting IKBKB (Novartis, 57936179)

Increased expression (6):
RPS15A COX7C USH1C TIMP1 SLC6A3 COMMD6

Decreased expression (18):
CENPS-CORT HACD3 TM2D2 GAA DHRS2 MAN1C1 SCHIP1 HDAC1 EIF4EBP1 WFS1 GNAS HMGCR HIGD1A YBX1 YTHDC1 TMED5 RMP64 MAP3K7

Link: https://pubchem.ncbi.nlm.nih.gov/compound/57936179
